# Esmolol (hydrochloride)_LOX-IMVI

Organism: Homo sapiens
Source: Harmonizome dataset Tahoe Therapeutics Tahoe 100M Perturbation Atlas
Set type: drug perturbation
Association: gene-drug perturbation associations by differential expression of gene following drug perturbation
Measurement: gene expression by RNA-seq

Esmolol (hydrochloride) perturbation in LOX-IMVI cell line (Tahoe Therapeutics)

Increased expression (100):
GAPDH, PPP3CA, EGR1, YBX3, H1-0, PABPC1, RPS2, RUNX1, CD109, RPS6, UGCG, SERPINE1, SMAD3, CCN2, VCL, MSN, EPB41L2, NEDD4L, FRMD6, PFN1, TRIO, KPNA4, ATP13A3, PRRC2A, RPL28,
RPL21, ADAM9, SRRM2, REV3L, TANC2, ARID1A, FTH1, KLF7, CD163L1, ADAM19, NABP1, HILPDA, TNNC1, CTSB, RNF145, ANKRD28, MMP12, HSPA8, RIGI, TSC22D2, CHST11, MIDEAS, HP1BP3, DST, SETD5,
RPL13A, FOSL1, GPC6, BCAR3, PPFIBP1, SMURF2, BHLHE40, PTBP3, BRD2, ALCAM, COL6A2, LOC102724023, JMJD1C, PAWR, NLGN1, CD44, WDR43, NAMPT, ACTN1, AXL, HSPG2, ASXL1, ERBIN, HAS2, FNDC3B,
NFKBIZ, CDK17, SLC2A1, GPBP1, CITED2, DHX15, LENG8, KMT2C, QKI, ADM, SMG6, GLIPR1, SHC1, NFATC2, KLF6, ETV6, RPL27, ZNF292, HELZ, NCOR2, IFIT2, BCLAF1, FOSB, KMT2D, SIK3

Decreased expression (100):
VIM, TMSB10, HSP90B1, AHNAK, HSPA5, RPS27A, NPM1, RPL23, HSP90AB1, ASPH, PLOD2, UBC, PTMA, AKAP12, EFNA5, NAP1L1, RPL31, EXT1, DTNA, RPLP1, PRKG1, HNRNPA2B1, PKM, RPS24, PHACTR1,
LDHA, EEF2, CANX, ENO1, PGK1, KDM3A, RPL4, TM4SF1, ADAMTS6, RPL35A, TPT1, TEAD1, SLC8A1, RPS17, CALM1, SAMD3, FTL, ITGB1, CTNNA1, SAMD4A, HSP90AA1, PRKDC, TAF15, ACTR2, HNRNPU,
TPM4, CDH13, USP34, LIMS1, RPL34, RPL5, CDK6, PNRC1, YWHAZ, RPS8, DNAJA1, PRKCE, RPS25, RPL7, PCBP2, CALR, CCT4, EEF1A1, SDCCAG8, MAPKAP1, ZNF804A, RPL37A, EIF4G2, EIF4G3, LIMCH1,
HNRNPK, ASAP1, EEF1D, CALU, EIF1, HNRNPH1, DNAJC5, BIRC6, TAS2R14, CALM2, YWHAB, PTGES3, CCDC47, DOCK4, AEBP2, CCT8, DYNC1H1, SRGAP1, PPP1CC, DDX5, JUN, RPS4X, RACK1, ITGA6, EIF4A2
